Organism: Homo sapiens
Source: Enrichr library HDSigDB Human 2021
Set type: gene signatures collected for Huntington's disease research
Resource: https://www.hdinhd.org/

Genes (66):
RHOA, CD1D, COPB1, NCSTN, ARL1, B4GALT1, VTN, CDC50A, COPA, H2AC18, GOLGA5, TM9SF2, MGAT1, WASHC2A, RPL19, GOLPH3, TOR1A, FAM3C, HNRNPC, RPS27L, H2AC19, EIF4A3, RAB18, HNRNPF, NONO,
ST3GAL4, A1CF, CCDC93, TTR, COPZ1, EIF4G1, HNRNPCL2, GOLIM4, WASHC2C, TMEM205, HNRNPH1, MAN2A1, RPS27, HNRNPCL4, PHYH, FXR1, ARFGAP2, ACBD3, GLG1, MAN1A1, SCFD1, ITIH4, RPL18, GOLGB1, APOA1,
RPS25, PSMD9, H2AZ1, FGA, AMFR, MGAT2, HNRNPCL1, WASHC3, ALB, PTGES2, DRG1, CLEC4F, H2AX, PKLR, PURA, USO1

Gene list: Golgi Network Protein Composition PMID16615899
Study: PMID:16615899
